Organism: Rattus norvegicus
Source: Enrichr library DrugMatrix
Set type: genes differentially expressed in rat or human cells and tissues after a compound
Resource: https://ntp.niehs.nih.gov/drugmatrix/

Up-regulated or higher (289):
H1f0 Copb2 Pttg1ip Dapk1 Sh2b1 Tmem50a Pola2 Tnfrsf12a Dsp Nptxr Plaa Pts Rpl29 Tmem82 Eln Folr1 Rpl32 Phlda3 Vdac2 Hspa8 Banf1 Slc12a7 Ptp4a3 Htra1 Rpl12
Sparc Btg2 Dhrs7c Hrg Apoe Hspa4 RGD1564906 Clk4 Apoc1 Tnni3 Pgm2 Eif4ebp1 Eif2s1 Aqp7 Ppp1cc Slc25a3 Scn4a Mylk3 Cd36 Med1 Tcp1 Fetub Ppp2r1b Ibsp Swi5
Bhlhe41 Pccb Ap2m1 Rrp7a Pnpla2 Jtb Tnfsf12 Mapt Psmd11 Dcn Atp6v1c1 Cpt1b Mmp2 Rps7-ps20 Got2 Csnk1d Srrm2 Smtn Qki Lmod2 Rps17 Serpina3c Trir Jun Apoa2
Lamb2 Larp7 Rheb Alb Myo9b Ptgis Tob2 Rps15 Cisd3 Lamtor1 Pdk2 Lmcd1 Naxe Serpina3n Psmb7 Itih3 Arl6ip5 Hipk2 Ldb3 Col6a1 Psmc2 Mrps16 Idh3g Rab11a Adora3
Cyp2c6 Ak3 Chst10 Psma1 Plec Zeb1 Ctbp1 Csrp3 Akr1b1 Vtn Cyp2e1 Ndrg4 Tpm1 Ubqln4 Tacr1 Id1 Mgat3 Slpi Cyp4f6 Pabir1 Cops4 Sertad1 Per1 Alas1 Pklr
Irf2bpl Serpini2 Hp Ghdc Slc25a20 Mtarc2 Mybpc3 Tuba1b Coa5 RGD1561181 Chd4 Inhbe Mpc1 Casq2 Dmac1 Cdc42 Cd63 Vps51 Mpst Pfkm Fam98a Ccng1 Neurl2 Tcea3 Actn2
Anpep Slc4a3 Capn15 Acsl1 Smad5 Perp Fabp1 Uqcc2 Phldb1 Cyb5b Pdlim3 Azgp1 Rps3a Prph Rack1 Fkbp1a Ifngr1 Ccl5 Nlgn2 Vegfb Coq3 Hmga2 Faap24 Acadl Adra1b
Nap1l4 Ephx2 Gldc Apoa1 RT1-Da Usp2 Atp1b1 Psmg1 Pecr Acta1 Ccnd2 Anxa5 Gsta2 Macrod1 Baat Vps29 Mrps5 Cops9 Pon1 Clic2 Mgp Katnbl1 S100a4 Spp2 Rarres2
Ahcy Babam2 Unc119 Gstm1 Rangrf Sars1 Ccdc80 Atp5mc2 Ndufs6 Tst Serpina3m Srd5a1 Son Atf3 Nedd8 Dpp7 Psmc4 Srsf5 Glod5 Tle5 Sult1e1 Atp5mc3 Gclm Pdia3 Csrp1
Nes C18h18orf32 Cox5a Ppp4r3a Hspb7 Xirp1 Use1 Chkb Gpc1 Psmd4 Ppm1f Cox10 Gstp1 Pld2 Pgap6 Cyp3a18 Psme1 Psmc1 Pmp22 Kdelr1 Slc2a4 Plpp3 Sult2a1 Npm1 Igfbp3
Psmd3 Gpx3 Arf5 Mlycd Adh1c Obscn Gc Dcxr Aph1a Tnnt2 Cyp3a23-3a1 Cpt2 Gpihbp1 Myh11 Atp5pb Bsg Tarbp2 Txnip Hadh Pcmtd2 Ndufs7 Bckdk Prpsap2 Kcna2 Foxa3
P2rx5 Herpud1 Mgst1 Dusp2 Rps6 Selenop Hip1 Mbd3 Retsat LOC100125365 Ndufaf8 Popdc2 Cp Acads

Down-regulated or lower (311):
Plcd1 Ipo13 Anp32e Rd3l Nudt4 Tmem212 Txn1 Bzw2 Dusp7 Gspt1 Ece1 C1qbp Ndufb5 Eif3a Tcp11l2 Atp5mc1 Cstb Rbm39 Mlip Habp4 Snx5 Dynlt3 Stat3 Grn Alkbh3
Bmal1 Gnat3 Tmed2 Stmn1 Lhfpl6 Wdr13 Snrpb Csde1 Cep85 Ddx27 Calm3 Acat1 Myadm Arf4 Ubqln1 Sdhb Fh Psme2 Fam111a Sptbn1 Bola3 Wls Hprt1 Acadm Tgm2
Pacc1 Apoo C20h6orf136 Mrpl41 Alpk3 Bri3 Babam1 Tsc2 Hibadh Atp5f1a Serp1 Zfand6 Tmem147 Cxxc5 Lgals1 Gpcpd1 Atp5f1c Immt Doc2g Esd Arl2bp Podxl Pgk1 Nrep Stard7
Clpx Fbxw5 Ntm Dpagt1 Fhl2 Sdcbp Egln3 Lamtor2 Vegfa Mrps25 Tmem134 Kank1 Sdhd Emc10 Napa Rps11 Ppp1r3c Commd8 Tmem38a Bckdhb Araf Timm23 Retreg1 Wsb2 Penk
Rnf10 Fam174a Tns1 Cpeb4 Hmgn1 Btf3 Acsl3 Arid2 Mrpl42 Rab11b Calm2 Cd74 Pcca Rnasek Rere Dlat Vdac3 Tagln2 Iqsec2 Usp28 Idi1 Hsbp1 Dnaja2 Cavin1 Schip1
Rab4a Ccdc141 Ndufv2 Mrfap1 Cast Gja1 Cox7b Eef1b2 Timm21 Ccni Ythdf3 Trim72 Ltbp4 Ppp1r14c Ddx50 Ndufb7 Wbp1l Ptpn11 Ppp1r12c Timm8a1 Mavs Zfp36l1 Pdp1 Egln1 Igfbp6
Atp5f1d Fhl1 Acaa2 Cycs Atp5po Tspan3 Uncx Sh3bgr Mrpl45 Cryab Slc38a2 Dynll1 Ehd4 LOC685548 Ywhah Acadvl Gdi2 Rpl39 Snx3 LOC120101643 Cand1 Dram2 Pgm5 Cavin2 Sypl1
Kmt2b Fth1 Timm10 Spink8 Inpp5a Rpl6 Nomo1 Wdr1 Rtl8a Sorbs1 Slc16a1 Ube2f Mdh1 Dlc1 Mrps30 Prc1 Fech Tigar Lrpprc Myl3 Ppp2ca Apba2 Ivd Thada Wdr83os
Sirt5 Rcan2 Tfrc Cox7a2l Sert1 Selenof Pnp Anapc5 Ubl3 Hspe1 Rpl10 Lsm14a Bpnt1 Manf Mxd4 Dnpep Dennd5a Ddc Ckm Ndufs2 Tm9sf2 Snrnp27 St3gal6 Itm2c Hspa5
LOC312678 Rps20 Echs1 Tppp3 Ndufb10 Hopx Tpt1 Uqcrh Ucp2 Vwf Scp2 Park7 Ldhb Hacd1 Rpl23 Akr1a1 Mrps35 Cox8b G0s2 Mdh2 Mrpl53 Fmc1 Ndufb11 Nnt Hadhb
Higd2a Mrps7 Coq9 Pnrc1 Abca1 Snw1 Mtx2 Tjp1 Tsen34 Cdv3l1 Nrbp2 Col4a1 Ldhal1 Cox6a2 Nme2 Hnrnpm Cox17 Cisd1 Pgam1 Cs Hmgn3 Cavin3 Sod2 Arl8b Rhot1
Kiaa1191 Tsc22d1 LOC100910973 Septin2 Trap1 LOC690109 Ehd1 Hnrnpk Sub1 Psma4 Cav1 Pitpnb Inha Clu Rrad Afg3l2 Micos10 Ndufa5 Bcap31 Dab2ip Auh Uqcrc2 Anapc11 Slc25a4 Pcbp1
Ndufa3 Cdk19 Hspb6 Eif4a1 Aldh6a1 Pkdcc Ldha Aifm1 Man2c1 Ccdc47 Mrpl18

Gene set: Metoprolol-1200 mg/kg in Water-Rat-Heart-1d
